CPSF3
Homo sapiens, Harmonizome dataset CM4AI KOLF21J CRISPRi Gene Perturbation Atlas

cleavage and polyadenylation specific factor 3, 73kDa. This gene encodes a member of the metallo-beta-lactamase family. The encoded protein is a 73kDa subunit of the cleavage and polyadenylation specificity factor and functions as an endonuclease that recognizes the pre-mRNA 3'-cleavage site AAUAAA prior to polyadenylation. It also cleaves after the pre-mRNA sequence ACCCA during histone 3'-end pre-mRNA processing. [provided by RefSeq, Oct 2012] (NCBI Entrez Gene Database, 51692)

Set type: gene perturbation
Association: gene-gene perturbation associations by differential expression of gene A following perturbation of gene B
Measurement: gene expression by RNA-seq

Increased expression (317):
RBM46, B3GALT4, PTGER2, LRRN4CL, ARRDC2, FBXO27, FAM229A, ATP6V1G2, GAGE12H, CCDC30, GATA3, NCCRP1, IL6R, ZNF350, FAM133A, LRRC71, MPPED1, SAMD15, TNC, SPOCD1, SAMD11, STAG3, DIRAS2, SIRT4, TAL2,
C11orf86, PABPC1L2B, MCMDC2, AP1G2, SLC37A2, C20orf203, RNASEL, WAS, FAM220A, SMCO1, PLEKHA2, HRC, ALX1, HIGD1C, RHOV, ALDH1A2, C16orf54, TRIM34, EMCN, PROZ, TAS2R13, EMILIN2, CLCN1, KISS1R, ZNF879,
SPX, IKZF3, LDHC, ASB5, TPPP, MAS1, PRDM1, GPR35, PAX7, TPTE, WDR31, MAP1LC3C, DDX47, REC114, AHNAK, FPR1, SLC22A11, P2RY2, FER1L6, SLC9A2, AGTR1, C6orf118, TLE6, PCDHB16, APC2,
GGACT, ZIC1, CXCL16, TMEM233, NR1I2, CATSPER4, MYH13, MYH15, LEF1, BBS5, TNFRSF1B, TNFRSF19, PDE6A, SLC5A2, PLB1, SLC4A9, MYBPC2, AMTN, ZBTB42, ADTRP, PDZD9, SLC25A45, SLC25A41, PTGES3L, KCNJ9,
KCNJ4, HORMAD2, OR2B6, ACVR1C, ZSCAN5B, NIPSNAP3B, CTRL, PIWIL4, SPDYE16, SERPINA11, SPINK6, TNFRSF6B, PRSS41, BTLA, NPFF, SOX18, PDE7B, LKAAEAR1, CTAGE9, ISL2, LIME1, PCDH19, ARRDC3, SPAAR, SFRP5,
SFRP4, PCDHA13, EGR1, ZFP92, SERPINI2, CALR3, SERPINA5, SYNPO, ALOXE3, H2BW1, CYSLTR1, TEX46, ZNF624, CNTNAP1, TREH, HTR1E, ALDH3B1, CYS1, CPHXL, ENTPD2, SPDYE10, CTXND1, CEL, RAMACL, RBPJL,
PNMA8C, RIN3, DRC3, TM4SF19, REELD1, LRRC8C-DT, PSMB9, FCER1G, GOLGA8K, GOLGA8N, TEX53, PHGR1, ZNF658, NXF2B, H3C13, LSMEM2, LOC124906010, SIGLEC16, KLHDC8A, PEX11G, GPR68, PRTN3, SLC38A3, BCL2L15, CD28,
RIBC2, RORC, GPRASP1, PCDHGA9, GREM2, TGM1, BPIFC, ELFN2, FRMPD2, DUOXA1, ANKRD2, CETP, ASAH2, TNFRSF10C, CCN3, KCNK18, KCNK15, TMEM213, APOA5, SPINT4, PANK4, DKK2, NLRP2, C2CD2L, AOC1,
WNT5B, CEACAM20, TNMD, RP1, CDCP2, RHBDF1, WBP2NL, GRAMD2A, MAB21L4, CRACDL, CCL25, SLA2, CFAP100, TERB1, CBY2, AMIGO1, EBLN1, MAMDC4, RSPH10B2, CRYBB2, ZNF365, TTBK1, DCAF12L1, ACKR4, LIMS2,
TBC1D21, MAPK11, KANK4, HSPB2, ZNF471, FAM78B, MYOCOS, ALDH1L1, CXCR5, ZNF445, FBH1, TCOF1, HAS2, DLD, TARDBP, YJEFN3, ACTG2, SELENOF, STAU1, UBN1, ZNF428, GOT2, STK17A, XRN2, ZCCHC17,
PCDH17, TRDN, SLC4A3, UPK2, TSACC, MICU3, LSM10, LASP1NB, SEPTIN11, CACUL1, TRIM73, PRRG3, DISP3, CHD1L, OXCT2, ZDHHC19, FABP3, HIF1A, MAP2K4, C9orf72, ZNF532, HTR1D, SMYD4, GEMIN8, CEP83,
MZT2B, MTMR14, TCFL5, SLIT2, GDI2, VKORC1L1, DUSP6, ECI1, ELP2, PAK2, GAL3ST1, AACS, ADAM19, RBM3, H2AC21, PDE2A, ARPIN, USP27X, TNNT2, TMEM183A, SHANK3, RNF212B, ZFAND2B, PLPPR2, MAP3K8,
CCM2, RRM2B, DGKE, GBGT1, PRPF39, RGS12, FIS1, CENPO, GDF15, AHI1, KIF3B, STON1, CCNL2, ZSWIM5, ZNF696, H2AC6, IGSF1

Decreased expression (143):
RFXANK ZNF569 PRPF40A POLR3GL FHAD1 HYAL1 GZF1 SACK1G B4GAT1-DT HS3ST3B1 XKR5 HSD17B11 BRME1 SCN1A TMEM221 MANSC1 NOXO1 ZNF774 MS4A4E ELL3 SCML1 CCL2 PCDH8 CFAP57 NOS3
ACAN SGSH CCDC39 GABRE NATD1 CAMK2N2 PDGFB SATL1 TM4SF18 VWA2 MROH9 BEST2 FBXO24 KBTBD3 NBPF10 LRATD1 SLC25A35 BCL3 KIFAP3 GDF5 CLDN1 CAPN13 F11 CCDC74B MEGF10-DT
SPDYE18 SLC47A2 SLCO2A1 ADGRB1 DXO TMEM147 ZC3H7B TNFRSF11A NEB CORO2B DAZAP1 AGPAT4 DNAJC4 PGAM1 PHKA1 UNC5C INO80B NMI ATRAID EMC9 MTLN SLC6A6 DHRS13 ZNF30 FGFRL1
MAPK8 RASSF4 NDUFB5 DAAM1 CNKSR3 WDPCP GSAP RGS19 ACSM6 PLP2 GPC3 GTF3C1 RAB1A RAB13 DHPS LPIN1 DNAH17 NFKBID PDE8B FAM234A MVB12A SLC3A2 PEDS1 CUL4B RWDD1
PRPF8 SLC35B3 NRTN GLYATL1 VPS26C SMYD5 ECH1 FBXW2 NDOR1 NAV3 EXOSC10 MISFA ENPP1 LRFN4 CFAP92 ZFAND2A TRMT61B COX18 CBS RNASEH1 GPATCH2L HS3ST3A1 GALNT4 PSMD5 ZNF669
RMI1 RAB26 MCOLN2 RPS6KB2 MRPL14 CREG1 DNALI1 TM7SF3 LLGL2 PHLDB2 GAL ZDHHC5 ZNF490 DTNA CCNDBP1 SNUPN AKAP7 NAT14
